Perturbed factor: LITAF (DataSet_03_310)
Organism: Homo sapiens
Source: KnockTF
Method: differential expression after knockdown or knockout of a transcription factor or cofactor; direction is not given

Most changed genes, in the source's order (500):
INHBE, LITAF, CHMP4C, NRN1, ASS1, CTH, CHAC1, H1-0, SLC7A11, DDIT4, TRIM55, CD69, THRSP, WNT5A, TM6SF1, ERN1, HCK, ALDOC, CEBPB, ABCA1, KLRC3, TP53INP1, MIR17HG, SLC7A3, TSC22D3,
PCK2, SLC6A16, H1-10, ABCG1, EPS8, ADM, DDIT3, PLK2, ATF3, FBP2, JMY, TRIB3, SAMD12, PDCD4, TUBE1, BNIP3, ZC3H6, H1-5, ZMAT1, ANKRD36BP2, SPNS3, CPLX1, SESN2, WARS1, SIPA1L2,
LOC389765, VEGFA, HACE1, RAB39B, SLC43A1, NLRP4, SLC44A5, BNIP3L, FBXO15, YPEL5, CA6, CCPG1, ZNF571, RAB37, TDRD6, PYHIN1, LOC100272216, PFKFB4, SLC39A9, CCDC141, SYTL1, LRP11, TMEM140, BAZ2B, CHPT1,
HEY2, ISL2, ZDBF2, PSAT1, YPEL3, EGR3, FGD4, SLC25A27, NLRP11, CRIM1, SNX16, ABCB4, DPY19L2P2, TAGAP, IFRD1, C16orf54, CCDC112, RBM20, CIDEB, GADD45A, PFKFB3, RELL1, CD200, RCN1, STIP1,
NFE2L1, ZEB2, PLAG1, PIM1, CRHBP, COL9A3, SYNGR3, MXI1, MUC16, RIMS3, APOLD1, FCMR, RFX3, ENO2, SATB1, RNF187, KLHL24, TFRC, CLGN, SNHG4, GKAP1, PLEKHH1, HRK, ZNF25, SENP7,
TANC1, ZNF658, PNPLA8, TNFSF4, PAM, IFIT1, BMF, EML6, METRNL, PTGR2, PCDHGA4, COLCA1, CARS1, MATR3, FBXW4P1, POLR3G, TRPS1, SPATA7, HBP1, KIF21B, SMAD9, MCTP2, IFI6, YPEL1, PPFIA4,
KLRC4, ZBTB20, GRAPL, EDEM1, ZBTB10, FERMT2, FAM24B, CCDC122, CSGALNACT2, TMEM154, DHX9, USP53, DRC10, TAPT1, DUSP5, NUDT13, IL40, FYN, ZBED8L, FHOD3, ZSCAN16, ARRDC3, ASNS, FBXO32, ADCY8,
PRORSD1P, KRT14, FSCN1, IL21R, SLC26A6, DORIP1, CDKN1B, LOC374443, ZNF563, HSD17B11, NR1D2, SOS1, WIPI1, TSTD1, NFIA, MIA2, ZNF302, NUMB, HSPA5, HDAC7, TSPAN31, LYST, TMEM200B, SLC38A2, EIF3C,
IRF2BP2, BBS4, GRAMD1C, ZNF275, CCDC86, CHD2, ZNF630, ERC2, DAPL1, POLI, PTPRO, HSPH1, IL10RB, EGR2, SAMSN1, CBLB, LOC257396, HEXIM2, SYNJ1, ANKRD36, MPEG1, RRAGD, JMJD1C, ZMYM5, CD274,
APLF, CD9, PAQR3, PDK1, BACE2, OAS2, C5, SCN4A, FCHO2, TOP6BL, LBH, GBP1, TMEM231, GPT2, LSR, ERMAP, ARHGAP21, ZNF623, GPR82, EAF1, OTUD1, MCM4, ZNF395, N4BP2L2, RAB3GAP1,
DOCK11, TBL1X, NOL6, ANKLE1, KDM4C, LRRC37A2, CXCR5, GSTA4, AVIL, CXCR4, KDM5B, SBF2, TNFSF8, ARID4A, AQP11, SERINC5, WDR11, FCRL1, ZNF518A, NKD2, MTA2, STOM, HOTAIR, MRTO4, ATP6AP1L,
UTP20, VAMP4, FBXO16, HES1, ZNF627, AGBL3, AKT1S1, USP18, RLN2, P4HA1, PNMA6A, ZBTB41, STARD9, CAMLG, ARG2, PKHD1L1, IFI27, PNP, ANKRA2, RNF146, RPS6KA5, PLEKHG1, YPEL2, REV3L, ELK3,
NOD2, GNG7, TNFAIP6, TUBG1, SUPT16H, IRAK2, SYF2, R3HDM2, FAM43A, PATL2, DNAJB2, KRTAP4-3, ZMYM2, BCAR3, RNF41, NUDT9P1, GPM6A, FKBP4, SREBF1, GPR19, JSRP1, PHGDH, TP63, H2AC25, SRD5A1,
RP9, SALL4, GPR18, PHF21A, SDF2L1, MARS2, FOXF2, P2RY14, SPMIP4, CRBN, SETBP1, ZNF426, KBTBD3, NUDT6, C9orf72, ARSG, ARL14, EFHC1, OTX1, NEK8, FCRL3, PAG1, INSM1, KLHL32, SRM,
MYO1F, CBS, CEP120, ZNF564, LGALS8, DNAJB1, ZNF581, GEMIN5, SARS1, ZNF763, MAN1A1, MEIS2, TMEM107, CLMN, NOCT, KLHL14, H2AC6, ZNF420, MYL5, DNAJC1, PLPP2, SH2D3C, F13A1, ZNF480, IFIT3,
DMXL1, KLRF1, TRAPPC2, DNASE2, PHOSPHO2, MYLIP, GNL3L, NOP2, TBC1D12, POC1B, RAB11FIP3, WNT10A, CREB3L4, CDK17, TUBB2B, CLK1, WDR77, MMACHC, ZNF92, WASF3, LRRC59, CCR7, EPCAM, ANKRD44, INSIG2,
ZNF624, GBP2, CYP39A1, CPEB2, ALDH6A1, TGFBR1, COG6, NT5DC2, CNTF, ITPR2, WDFY1, PSME3, RPS11, ERBIN, FRA10AC1, ZNF594, RCOR3, PELI2, NHLRC3, IFT80, CCL25, PYROXD1, AK5, AFF1, ESRP1,
GCHFR, DNAJA1, DUSP22, ZNF277, ZXDA, ISOC2, MBD6, ZNF493, ZNF521, ATF5, EIF4EBP1, H2AC16, PGAM5, ZNF182, ZCCHC18, ATXN1, ZNF682, DARS2, ACO2, AHSA1, ZBED3, IFI35, PABPC1L, RCBTB1, MICA,
SSH2, TRIM2, ZSWIM6, NUP62, LOC100507217, WDR17, PRPF4, ROBO1, IRAK1BP1, LOC730101, LCOR, C4orf33, TGFB1, PNO1, BAG2, GOLGA8A, TRAPPC10, ZNRD2, PMAIP1, TNKS, DPH2, KRT33B, FRAT1, HAPSTR1, TRIP13,
EIF5A, DHRS9, PPFIBP2, LRRC34, CCDC28A, ZNF558, CD1C, TOMM22, PLEKHM3, ZNF329, PARD6B, PNPT1, PLTP, UVRAG, TMEM135, GORAB, ZNF268, ZNF680, ENPP3, BEST3, RUVBL1, AGA, UTP11, TSEN15, MAST4
